# LJP005 HEPG2 24H-PD-0325901-3.33

Organism: Homo sapiens
Source: Enrichr library LINCS L1000 Chem Pert
Set type: genes differentially expressed after treatment with a drug or compound
Resource: https://clue.io/

Up-regulated or higher (75):
- AAMDC (adipogenesis associated Mth938 domain containing)
- ABCA5 (ATP binding cassette subfamily A member 5)
- ACAA1 (acetyl-CoA acyltransferase 1)
- ACSL1 (acyl-CoA synthetase long chain family member 1)
- AKR1C1 (aldo-keto reductase family 1 member C1)
- AKR1C2 (aldo-keto reductase family 1 member C2)
- ASAP3 (ArfGAP with SH3 domain, ankyrin repeat and PH domain 3)
- BCL6 (BCL6 transcription repressor)
- BLVRB (biliverdin reductase B)
- C5 (complement C5)
- CAT (catalase)
- CCDC92 (coiled-coil domain containing 92)
- CD24 (CD24 molecule)
- CEBPA (CCAAT enhancer binding protein alpha)
- CFB (complement factor B)
- CHI3L1 (chitinase 3 like 1)
- CITED2 (Cbp/p300 interacting transactivator with ED-rich tail 2)
- CPS1 (carbamoyl-phosphate synthase 1)
- CSTA (cystatin A)
- CYP1B1 (cytochrome P450 family 1 subfamily B member 1)
- DEFB1 (defensin beta 1)
- FGB (fibrinogen beta chain)
- FGG (fibrinogen gamma chain)
- FXYD3 (FXYD domain containing ion transport regulator 3)
- GDPD5 (glycerophosphodiester phosphodiesterase domain containing 5)
- GLUL (glutamate-ammonia ligase)
- GPX3 (glutathione peroxidase 3)
- GSTA4 (glutathione S-transferase alpha 4)
- GULP1 (GULP PTB domain containing engulfment adaptor 1)
- H2AC25 (H2A clustered histone 25)
- HDAC6 (histone deacetylase 6)
- HLA-B (major histocompatibility complex, class I, B)
- HMGCS1 (3-hydroxy-3-methylglutaryl-CoA synthase 1)
- HMOX1 (heme oxygenase 1)
- HOXA5 (homeobox A5)
- HP (haptoglobin)
- ID1 (inhibitor of DNA binding 1)
- ID2 (inhibitor of DNA binding 2)
- ID4 (inhibitor of DNA binding 4)
- IFI27 (interferon alpha inducible protein 27)
- IFIT1 (interferon induced protein with tetratricopeptide repeats 1)
- IFITM1 (interferon induced transmembrane protein 1)
- INSM1 (INSM transcriptional repressor 1)
- ISG15 (ISG15 ubiquitin like modifier)
- LMO2 (LIM domain only 2)
- LOXL1 (lysyl oxidase like 1)
- LSP1 (lymphocyte specific protein 1)
- MAN2B1 (mannosidase alpha class 2B member 1)
- MSMO1 (methylsterol monooxygenase 1)
- MYO10 (myosin X)
- NEFH (neurofilament heavy chain)
- NNT (nicotinamide nucleotide transhydrogenase)
- NUPR1 (nuclear protein 1, transcriptional regulator)
- PDLIM1 (PDZ and LIM domain 1)
- PRDX2 (peroxiredoxin 2)
- PSMB8 (proteasome 20S subunit beta 8)
- PSMB9 (proteasome 20S subunit beta 9)
- PYCARD (PYD and CARD domain containing)
- RBP4 (retinol binding protein 4)
- SEL1L3 (SEL1L family member 3)
- SERPINA1 (serpin family A member 1)
- SERPINF1 (serpin family F member 1)
- SIDT2 (SID1 transmembrane family member 2)
- SLC2A10 (solute carrier family 2 member 10)
- SLPI (secretory leukocyte peptidase inhibitor)
- ST6GALNAC2 (ST6 N-acetylgalactosaminide alpha-2,6-sialyltransferase 2)
- TF (transferrin)
- TIPARP (TCDD inducible poly(ADP-ribose) polymerase)
- TMSB15A (thymosin beta 15A)
- TRIB2 (tribbles pseudokinase 2)
- TSKU (tsukushi, small leucine rich proteoglycan)
- TUBA1A (tubulin alpha 1a)
- TXNIP (thioredoxin interacting protein)
- UCP2 (uncoupling protein 2)
- VAT1 (vesicle amine transport 1)

Down-regulated or lower (76):
- GPRC5A (G protein-coupled receptor class C group 5 member A)
- TGFBR2 (transforming growth factor beta receptor 2)
- PLAC8 (placenta associated 8)
- SLC25A32 (solute carrier family 25 member 32)
- UBE2E3 (ubiquitin conjugating enzyme E2 E3)
- GIMAP6 (GTPase, IMAP family member 6)
- IGKV4-1 (immunoglobulin kappa variable 4-1)
- SLCO4A1 (solute carrier organic anion transporter family member 4A1)
- ICAM1 (intercellular adhesion molecule 1)
- EPHA2 (EPH receptor A2)
- IL33R (interleukin 33 receptor)
- MCAM (melanoma cell adhesion molecule)
- KRT18 (keratin 18)
- BOP1 (BOP1 ribosomal biogenesis factor)
- CCT2 (chaperonin containing TCP1 subunit 2)
- GLRX (glutaredoxin)
- SPTBN1 (spectrin beta, non-erythrocytic 1)
- GREM1 (gremlin 1, DAN family BMP antagonist)
- AGPAT5 (1-acylglycerol-3-phosphate O-acyltransferase 5)
- RGS5 (regulator of G protein signaling 5)
- ADM (adrenomedullin)
- ANO1 (anoctamin 1)
- EREG (epiregulin)
- TM4SF1 (transmembrane 4 L six family member 1)
- ERG (ETS transcription factor ERG)
- SPTAN1 (spectrin alpha, non-erythrocytic 1)
- DUSP6 (dual specificity phosphatase 6)
- MARCKSL1 (MARCKS like 1)
- PNP (purine nucleoside phosphorylase)
- SLC16A3 (solute carrier family 16 member 3)
- HSPH1 (heat shock protein family H (Hsp110) member 1)
- SLC7A1 (solute carrier family 7 member 1)
- EDNRB (endothelin receptor type B)
- IER3 (immediate early response 3)
- C1QBP (complement C1q binding protein)
- INPP1 (inositol polyphosphate-1-phosphatase)
- PDLIM3 (PDZ and LIM domain 3)
- DDX21 (DExD-box helicase 21)
- ZEB1 (zinc finger E-box binding homeobox 1)
- CXCL9 (C-X-C motif chemokine ligand 9)
- HES1 (hes family bHLH transcription factor 1)
- PHLDA2 (pleckstrin homology like domain family A member 2)
- ITIH5 (inter-alpha-trypsin inhibitor heavy chain 5)
- PLAT (plasminogen activator, tissue type)
- CEMIP2 (cell migration inducing hyaluronidase 2)
- ITGA6 (integrin subunit alpha 6)
- C7 (complement C7)
- AKAP12 (A-kinase anchoring protein 12)
- SYNM (synemin)
- PNO1 (partner of NOB1 homolog)
- ERO1A (endoplasmic reticulum oxidoreductase 1 alpha)
- CCN1 (cellular communication network factor 1)
- GNG11 (G protein subunit gamma 11)
- ITGB5 (integrin subunit beta 5)
- AREG (amphiregulin)
- TSPAN7 (tetraspanin 7)
- NT5DC2 (5'-nucleotidase domain containing 2)
- ADAM9 (ADAM metallopeptidase domain 9)
- TFPI (tissue factor pathway inhibitor)
- SERPINE1 (serpin family E member 1)
- CCDC86 (coiled-coil domain containing 86)
- IGKV1-5 (immunoglobulin kappa variable 1-5)
- FHL2 (four and a half LIM domains 2)
- SOX4 (SRY-box transcription factor 4)
- FOSL1 (FOS like 1, AP-1 transcription factor subunit)
- ASPH (aspartate beta-hydroxylase)
- PHLDA1 (pleckstrin homology like domain family A member 1)
- SPRY1 (sprouty RTK signaling antagonist 1)
- MYLK (myosin light chain kinase)
- HMGA1 (high mobility group AT-hook 1)
- FILIP1L (filamin A interacting protein 1 like)
- PUF60 (poly(U) binding splicing factor 60)
- RGS1 (regulator of G protein signaling 1)
- ELK3 (ETS transcription factor ELK3)
- NETO2 (neuropilin and tolloid like 2)
- ADGRF5 (adhesion G protein-coupled receptor F5)
